Organism: Mus musculus
Source: Enrichr library RNAseq Automatic GEO Signatures Mouse
Set type: genes differentially expressed between conditions of a GEO RNA-seq study

Up-regulated or higher (250):
Vat1, Rnf44, Myadm, Gskip, Trp53inp2, Slitrk3, Gga3, Pip4p2, Gpc2, Mettl6, Neurog2, Ascl1, Tmem126b, Dusp4, Fosl2, Lratd1, Pou3f4, Tmem170, Pdik1l, Wipf3, Ogfrl1, Cog8, Gm14137, St6galnac5, Angel1,
Utp23, Zswim3, Frem2, Ralbp1, Flii, Cand2, Stam2, Cnst, Spcs3, Zfp58, Cdr2l, Zfp85, Ccdc177, Kmt5a, Senp8, Spry3, Cfap97, Amd1, Eif4e3, Fezf2, Pcgf3, Hdhd3, Dnajc14, Ndp, Elavl4,
Prdm8, Stk36, Tmem170b, Zfp599, Degs2, Avpr2, Pgpep1, Rap2a, Fhdc1, Lrrtm1, Fam76a, Sigmar1, Tmt1a, Dr1, Slc72a1, Slc2a4rg-ps, Serinc2, Sulf2, Ampd3, Pln, Usp21, Kirrel3, Septin1, Tedc1, Mob3a,
Kbtbd6, Gm3373, Tigar, Gabra1, Wnt5a, Tpbg, Fam161b, Zfp759, Cbx1, Lig4, Gas2l1, Zfp37, Zscan22, Zfp213, D030056L22Rik, Cln3, Samd9l, Dcaf12l1, Sertm1, Wnt2, Zfp93, Lzts1, Proser3, Ldlr, Ccng2,
Nacad, Lrrc4, Padi3, Ankrd34a, Stk40, Ciao1, Kcng1, Ethe1, Trmt9b, Cox17, Gtpbp2, Gm17538, B3galt4, Men1, Dnaja3, Prrc1, Trmt112-ps2, Pank2, Smarca5-ps, Glra2, Inhbb, Trp53inp1, Zfp658, Pde1a, Lime1,
Spart, Klhl9, Vps26c, Pou3f1, Zfp14, Toe1, Dgcr8, Rgs19, Hs3st3b1, Leprotl1, Slc7a4, Pigw, Il1rap, Gm8246, Pigv, Pomgnt2, Gm14296, Tyw2, Pnrc2, Gm29808, Rhobtb3, Zscan26, Mapk7, Tmem177, Dpp9,
Scrt2, Trpc7, Mis12, Gins3, Hyal1, Crym, Homez, Sla, Narf, Jagn1, Cldn1, Tmem216, Zswim5, Pnrc1, Gm14416, Exoc8, Prr36, Pop4, Trhr, Klhl1, Kbtbd7, Gcc1, Inka2, Ppm1f, Clk1,
Ankrd40, Plppr5, Zfp523, Mafk, Ndrg1, Sall1, Usp43, Hacd3, Rasa3, Mex3c, B3galnt1, Ldb2, Kctd21, Cfap184, Srsf6, Elmod1, Zfp712, Fjx1, Zdhhc24, Cabp7, Masp1, Pcdh20, Lcorl, Fgf10, Jrkl,
Pdzrn4, Klhl18, Stac, Scube2, Msantd4, Nabp1, Kpna2rt, Zfp689, Fras1, Trmt61a, Slc1a2, Pif1, Dipk1c, Mob1a, Epcam, Cd44, Plekhm1, Mrpl36, Rab27b, Gm12715, Gm28455, Gpr12, Acvr1c, Rab23, Mex3d,
Zfp697, 1600014C10Rik, Pbx2, Zfp300, Tshz2, Sstr1, Rspo2, Snap29, Pnp, Cfp, Pop1, Slc44a5, Bhlhe22, Klhl25, Fbxl14, Cxcr4, Dnajb5, Gpr17, Ptx3, Synm, Rsrp1, St8sia4, Zfp672, Icmt, Gm20547

Down-regulated or lower (250):
Fos Hsp90aa1 Lsamp Jun Siah1a Khdc4 Fbxo44 Kctd12 Egr2 Col25a1 Pnkp Ppfia4 Wfikkn1 Vrk3 Gm5697 Slc18a3 Cplx3 mt-Atp8 Axin1 Grm4 Nfxl1 Kit Pdzd2 Gm17825 Nsun6
Slc3a2 Unc13d Alpk2 Aoc3 Pard3 H2-T7 Akr1c19 H1f0 Kctd6 Scn1a Gm45105 Trpa1 Hmgb3 Gm11885 Mmp17 Atf3 Fam110b Ptk2b Igfbp3 Pknox2 Atrip mt-Nd3 Pspc1 Sertad4b Ntrk2
Vipr1 Garnl3 Ier2 Cdadc1 Prelid3a Nxph4 Cabyr Fosb Pde2a Rasgrp1 Rwdd2a Syndig1l Clstn2 Armcx5 Adcy2 Rrad Cdk17 Actr3-ps Gpcpd1 Ddi2 Nudt4 Mrip-ps Scaf8 Rapgefl1 Mtpap
Maf1 Prex2 Trit1 Pla2g4e Syt16 Ctu1 Edn1 Tapbpl Nr4a1 Wscd1 Mctp1 Id2 Cpxm1 Gm9385 Cldn20 Osbpl1a Runx2 Adcy1 Gm3476 Egr1 Gm7899 Hck Pbld2 Synpo Ranbp9
Ajap1 Cxxc5 Sgk1 H2bc4 Rpl9-ps7 Gm9625 Per1 Snai1 Dynlt1f Sgms1 Gprin2 Grm3 S100a10 Atp8a2 Col23a1 Slc16a6 Spock1 Gm9726 Gm13722 mt-Nd5 Auh Dyrk1a Cd72 Sema3e Timp3
Npr3 Glrx3 Epc1 Zfp423 Arrdc3 Arid3b Tra2b Cwf19l1 Syt6 Ptpru Prkch Rpp25 Ap3s1-ps2 Zfp639 Podn Traip Cyp20a1 Echdc2 Stac2 Kcns1 Dkk3 H2bc23 Sbsn Sema3a Vwa5b2
Elk1 Fmnl3 Erbin Gm7993 Odc1 Ostf1 Slc9b2 Chpt1 H1f2 Aopep Klf9 Trim7 mt-Nd6 Igsf21 Mn1 Ggh Zranb1 Zfp992 Fkbp7 Npy Hsd3b2 Tmt1a3 Dbpht2 Spsb1 Ntsr1
Pde3b Vsig2 Slc15a3 Pcdh15 Nr1d1 Klk8 Phlda3 Loxl2 Ralgapa1 Dennd3 Hey1 Csgalnact1 Shb Cpne5 Prkcb Gsg1l Wnt7b Mmp16 2410002F23Rik Snhg16 Foxj3 Mme Retreg1 Cryab Plekhd1
Hspb1 Wdpcp Ppp1r15a Cdt1 Maff Grip2 Lgr4 Mtrnr2l7 Alkbh1 Hdac1-ps Gm14117 Xpo1 Junb Eif1b Uchl5 Gbx1 Hs3st4 Siah2 Rmc1 Tmem265 Gdf10 Kcnh5 Rpl9-ps6 Galnt14 Sh2d3c
Ngfr Lag3 Ramp3 Prkab1 Gas2 GM10702 Gabra3 Eny2 Sparcl1 Ppm1a Camk2n1 Zfp703 Vsnl1 Zfp408 Sytl2 Arc Apmap Rpl14 Qtman Cebpb mt-Atp6 Akap7 Emx1 Plk2 Rab4a

Gene list: Tshz3 Autism Defects Projection GSE85512 1
Study: GSE85512
